Organism: Homo sapiens
Source: CM4AI KOLF21J CRISPRi Gene Perturbation Atlas, Harmonizome

Up-regulated genes (218):
ABCC12, ACRBP, ACSL6, ADAM28, ADGB, ANAPC10, ANKRD22, ANKRD62, AQP6, ARSF, ASB12, ASB9, ASCL5, AWAT1, BIRC3, BPIFC, C12orf56, C19orf81, C1orf35, C5AR1, CASQ2, CBY2, CCDC187, CCDC83, CDH2,
CELF3, CEP295NL, CFB, CIMIP2A, CLEC4D, CLEC6A, CLIC3, CLXN, COX7B2, CPA1, CPED1, CRYBB3, CTSW, CYP24A1, CYTH2, DBX2, DEFB1, DEFB106B, DHH, DMRTB1, DOCK9, EBF2, EDN3, EML5, ERICH3,
ERVV-1, EXOC3L1, EXOSC2, F13B, FAM78B, FGF16, FGF7, FGFBP2, FIZ1, FKBP7, FOXS1, FYRD1, GAST, GBP5, GDF6, GDF9, GFAP, GGT6, GIMAP4, GJB3, GOLGA8Q, GPBAR1, GPR150, GPR35, GPR61,
GRAP2, GREM1, GSTT4, GYS2, H2BC3, HEATR9, HES3, HJURP, HOOK2, HORMAD1, HS3ST6, HTR3C, HTR6, ICAM2, IL17REL, IL18R1, IL1R2, IL2RA, IL5RA, KCNF1, KHDC4, KLK4, KRT80, LDHC, LHX9,
LOC122539214, LRRD1, LSP1, LTB, LY6G6F, MAB21L2, MARCOL, MDFIC2, MGP, MMP16, MSC, MTARC2, MYMK, MYO15A, MYO7B, MYOM3, NACA2, NGB, NICOL1, NKX2-2, NOX1, NPPC, NPTX1, NRP1, NTSR1,
NUDT7, OCEL1, OLAH, OOSP1, OR14A16, OR1C1, OR2A25, OR4D1, OR51A7, OR56A1, OR5A2, OR5H14, OR5V1, OSR2, OTUD3, OXA1L, P2RY2, PATE4, PAX6, PCDHGA3, PDC, PGAM4, PICALM, POLR2I, POU4F2,
PSMB7, PTPN22, RAB40C, RBM14, RFX4, SGSM3, SHBG, SHISA8, SLC18B1, SLC22A13, SLC28A2, SLC2A2, SLC2A5, SLX1A, SMARCC2, SMIM31, SNRK, SOSTDC1, SPAG8, SPATA22, SPATA31C2, SPATA31E1, SPDYE6, SPEGNB, SPIC,
SPON1, SPRN, SPTLC2, SQOR, ST6GALNAC1, STMN4, SULT2A1, SULT2B1, SYTL5, TBATA, TBC1D31, TCF21, TERF1, TEX12, TEX29, TGM6, TMEM156, TMEM40, TMEM52B, TMPPE, TMPRSS3, TMPRSS6, TNFRSF14, TPSD1, TPTE,
TSSK1B, TSSK4, TUBB1, UGT2B17, USP26, USP32, VN1R1, VWA3A, WNT2, WNT7B, WRAP73, XDH, ZFTRAF1, ZNF132, ZNF496, ZNF703, ZNF805, ZNF852

Silenced gene: COL18A1
